Organism: Homo sapiens
Source: Harmonizome dataset CM4AI KOLF21J CRISPRi Gene Perturbation Atlas
Set type: gene perturbation
Association: gene-gene perturbation associations by differential expression of gene A following perturbation of gene B
Measurement: gene expression by RNA-seq

Increased expression (234):
NAPSA, SHISA3, GATA4, HCK, POU2AF1, ENTHD1, CNTN5, SFXN3, CD8A, GJB1, LRRC36, ZNF703, GABRB2, SLC26A7, PTPRR, AKAP14, ARSF, GALNT9, ARSI, CD34, KIAA2012, SYCE3, SLC36A2, ASCL5, ZMYND15,
PM20D1, DIO1, CLEC19A, CASP4, LRRIQ4, OR2B6, CILP, CRYGN, PRODH2, CD274, SPINK4, FAM216B, LRRD1, EPPIN, OSR2, FAM221B, OTUD6A, TRPV5, ADAD2, CX3CR1, GNAT1, MFAP5, SPNS2, SPP1, SSTR5,
SLC30A2, ASB12, TTLL2, LRG1, SIGLEC1, STRA8, RNF17, OVGP1, LRRC8C-DT, GOLGA6L7, OTOS, RAG2, DUSP9, OR2T8, ASB11, XKRX, REP15, CD70, H3-5, LORICRIN, TBXT, RPS21-DT, SMIM45, IHO1, MAJIN,
ATP5MGL, CPLANE2, SPATA46, RTL9, CRACDL, CSAG1, NDP, LRRC73, ACOT4, ZNF436, ATP13A5, RS1, PRKAG3, IL5, FPR2, TBX20, ZNF99, FOXD1, CHODL, OR51B5, SHC4, MTMR11, SAA2, SBSN, GSC,
RASAL3, SEMA3G, SF3A1, PTP4A1, USH1G, CXCR2, SLC36A3, TSPAN32, TEKT5, PRSS53, OR13G1, TRIM29, ANKRD60, P2RX2, ANKRD33, ZFP92, UTS2B, ABCA10, DDX4, FADS6, USP17L1, FITM1, ZNF148, ENTPD3, GNG8,
THTPA, S100A14, EFCAB3, GOLGA6B, PLET1, HAMP, GAB3, AKNAD1, FNDC9, PCDHGB4, HKDC1, PAGE4, C17orf107, LMNB2, PLA2G4D, APOC2, ITGA11, ITGB3, MAGEC3, TP53AIP1, GPD1, MS4A12, DBH, PITX2, GGN,
DHRS9, STRC, SMCO3, EPHB3, GJC2, NWD2, PRR29, GOLGA8K, ZNF396, EFEMP2, DMRT1, CHAD, RERGL, C1orf105, FGF18, EFCC1, MAGEA9B, GPHA2, CD27, PIK3R6, AGBL4, PSMA8, APOA1, HPGDS, OR5AC2,
RHOB, PIGBOS1, WNT3, NUDT4B, C11orf86, PLCXD3, CITED4, NAA35, SRP9, GPR141, ZNF17, RNF114, EDA, MFAP3L, KCNG1, NOC2L, KLHL20, DYNC2I2, ITPRID1, PHGDH, ZBTB42, LOC112694756, SLC41A2, SLIRP, IL17RE,
SMYD5, THAP10, CMTM2, CIMAP2, MYBPC1, CHSY3, TERT, PDS5B, TNNT1, PTPRB, MRFAP1L2, UBR4, SLAIN2, NSD2, KLHL24, FKBP10, CDK11A, ZNF20, EEF1AKMT2, DNLZ, RAPGEF4, PDCD6IP, ATXN7, GAP43, HAPLN4,
ELAPOR2, SLX4, CUEDC1, ADGRE2, ARMC8, AGRN, SH3BGR, PPP1R12A, NEK3

Decreased expression (93):
HLA-DQB1, TMEM130, SAXO5, GUCA1A, ATP2B2, SYTL5, CASQ1, RELT, BTBD18, REN, NPIPA2, NCCRP1, FRMPD1, CPLX1, SPIN1, DERL3, IL18R1, PODNL1, RIMBP2, DDX43, KIF1C-AS1, CFAP100, CCDC191, RHCE, MYL10,
SLC22A1, LECT2, IFIT1, GDA, OAS3, ELAVL4, PIK3C2G, ABCA12, F11, KLK5, HSD17B1, SYT3, TOMM40, TSLP, ADRA2B, RASGRP3, VMAC, RUMY2, NUDT19, CPD, HPSE2, ZNF518A, PTAFR, PSMC4, RFESD,
ZBTB12, GDPD4, PWWP3B, LRRC4, ZNF428, GREB1L, CCDC196, B9D2, UBA5, UBTD1, ATP6V1B2, ARID5A, EEF1A2, CDCA8, RAB5B, KLF3, PACRG, SGK1, METTL26, ADGRL1, LCK, MAP2K3, NSUN2, NOTCH2NLA, PLRG1,
ZNF764, GP6, KDM5C, LAT, IFIT5, H3C4, LAGE3, TINF2, TSPAN4, PAK1, ATP6V1G1, SLC4A2, ARPC1A, COPB1, COA7, GFRA1, ZNF879, GSTM4

Set: CORT
cortistatin. This gene encodes a neuropeptide that is structurally similar to somatostatin. It binds to all known somatostatin receptors, and shares many pharmacological and functional properties with somatostatin, including the depression of neuronal activity. However, it also has many properties distinct from somatostatin, such as induction of slow-wave sleep, apparently by antagonism of the excitatory effects of acetylcholine on the cortex, reduction of locomotor activity, and activation of cation selective currents not responsive to somatostatin. The preproprotein undergoes further processing into multiple mature products. Read-through transcripts exist between this gene and the upstream APITD1 (apoptosis-inducing, TAF9-like domain 1) gene, as represented in GeneID:100526739. [provided by RefSeq, Nov 2010] (NCBI Entrez Gene Database, 1325)
